Organism: Homo sapiens
Source: Enrichr library Sciplex Drug Perturbation Signatures 2025
Set type: genes differentially expressed after treatment with a drug or compound
Resource: https://jaspar.elixir.no/

Up-regulated or higher (499):
ABHD2, ABI2, ACLY, ACTN1, ACTR10, ACTR2, ADCY8, ADCY9, AFF1, AGAP3, AGR2, AHNAK, ANKRD12, ANKRD17, ANKRD28, ANKRD50, APOLD1, AREG, ARF6, ARHGAP11B, ARHGAP35, ASH1L, ASTN2, ATE1, ATF7IP,
ATIC, ATL3, ATP1A4, ATP5F1B, ATP5F1E, ATRX, ATXN1, ATXN10, AURKA, BBS4, BCL2, BICDL1, BLVRB, BMPR2, BRD4, BRI3BP, BSG, BTAF1, CADM1, CAMKMT, CBFA2T2, CBL, CBX5, CCAR1, CCDC137,
CCNB1, CCNI, CCSER2, CCT7, CD63, CDKAL1, CDV3, CELSR2, CEMIP2, CEP135, CFAP161, CHD1L, CHEK2, CHLSN, CHSY1, CMBL, COA1, COG5, COMMD1, COPB2, COX4I1, COX6C, CPNE3, CPSF2, CST3,
CSTF3, CTNNA1, CTSD, CUEDC1, CXXC5, CYB561, DCTN2, DDAH1, DDX10, DDX56, DENND1A, DEPTOR, DERL1, DHCR7, DHX32, DHX35, DIP2B, DIP2C, DLG5, DNAJB6, DNAJC15, DNMBP, DSPP, DTD1, DYRK1A,
EARS2, ECPAS, EDC3, EEF1A2, EIF2AK3, EIF2B2, EIF3A, EIF3E, EIF4G3, EIF5B, ELOF1, ELOVL2, EP300, EPB41L1, EXOC4, FANCI, FAR1, FASN, FAU, FAXDC2, FBH1, FBXL5, FBXO11, FDFT1, FEZ2,
FGFR1OP2, FIGN, FKBP15, FKBP4, FLNB, FMN1, FOXK2, FREM2, FZR1, G2E3, GALNT6, GAN, GAPDH, GARNL3, GLCCI1, GMPS, GNAS, GOLGA4, GON4L, GPC6, GPHN, GREB1, GRHL2, GSN, GSPT1,
H1-10, HACL2, HDAC4, HDLBP, HECTD1, HECW2, HM13, HMOX2, HNRNPC, HNRNPD, HSD17B10, HSPA1A, HSPA4, HSPB1, IDI1, IMMP2L, IREB2, ISOC1, ITPRID2, JARID2, JTB, KDM2A, KIF14, KIF1B, KPNA2,
KPNA4, KRT18, KRT19, KRT8, LAMA5, LAMP2, LARGE1, LDAH, LDLR, LIN52, LITAF, LLGL2, LMBR1, LMNA, LOC112694756, LONRF2, LRRC58, LSR, LTBP1, LURAP1L, MACF1, MACROD2, MAGI3, MALRD1, MAN1A1,
MAN2A1, MAP2K2, MAP3K1, MAP3K2, MAP4, MAP4K3, MAP7, MAPK10, MAPK6, MAST4, MB21D2, MCC, MED13, METTL16, METTL2A, METTL8, MFSD1, MGP, MIPOL1, MREG, MRPL4, MRPL41, MRPS11, MRPS25, MRPS5,
MRTFB, MTCL2, MUC1, MVD, MYBL1, MYLIP, MYO10, MYO1E, NARS2, NAT8, NBAS, NBEAL1, NCAM2, NCAPG2, NCEH1, NCKAP5, NCOR2, NEK1, NHERF1, NINL, NIPBL, NLN, NME7, NOS1AP, NRCAM,
NRIP1, NSD2, NT5C2, NT5DC3, NTN1, NUCKS1, NUP88, NXNL2, OAZ1, OGT, OSBPL8, OXSR1, P2RX4, PALLD, PARD3, PCNP, PDAP1, PDCD7, PDE8A, PDLIM5, PDS5B, PERP, PGPEP1, PGR, PHIP,
PIF1, PIGN, PIK3CB, PIK3R1, PIKFYVE, PIP4K2A, PIP5K1A, PITPNC1, PKIB, PKM, PKP4, PLCB1, PLCB4, PLEC, PLEKHA6, PLEKHA7, POLR3A, PPFIA1, PPIB, PPM1D, PPM1E, PPM1H, PPP1R12A, PPP1R13B, PPP1R15B,
PPP2R3C, PPP2R5E, PPP3CA, PPP4R1, PRDM6, PRELID1, PRICKLE2, PRKCA, PRLR, PRMT2, PRR11, PRR14L, PRSS23, PRXL2A, PSMA4, PSMC2, PSMD1, PSMD6, PTBP3, PTRH2, PTTG1IP, PUM2, RAB31, RABEP1, RACK1,
RAD51B, RASSF8, RBBP6, RBIS, RBM23, RBM25, RBM26, RC3H1, RCOR1, REST, REV3L, RHOBTB3, RHOD, RHPN2, RNF24, RPL18A, RPL23, RPL27, RPL28, RPL30, RPL31, RPL35, RPL36AL, RPL37, RPL5,
RPLP1, RPS10, RPS17, RPS21, RPS24, RPS29, RPS3, RPS7, RPS9, RSRC1, RTN3, RUVBL2, S100A10, SAP130, SCAMP2, SCAMP3, SCAPER, SCD, SDC4, SDK1, SEC24A, SEC24D, SEC63, SENP5, SEPTIN9,
SERPINA3, SETD3, SETD5, SF3B4, SFXN1, SFXN2, SGPP1, SH3GLB2, SIMC1, SIN3A, SIPA1L1, SKP1, SLC19A2, SLC24A3, SLC25A1, SLC26A2, SLC38A2, SLC39A6, SLTM, SMARCA4, SMURF2, SNX1, SPDEF, SPIDR, SPOP,
SPPL2A, SQLE, SRFBP1, SRPK2, SSH2, ST3GAL2, ST6GALNAC2, STT3B, STXBP4, SUCO, SUFU, SUPT20H, SYNE4, SYT10, SYTL4, TARS2, TBC1D12, TBC1D31, TBC1D5, TCF25, TEAD1, TET2, TFAP2A, TFF1, TFRC,
THRB, THSD4, TIAM1, TIMM50, TMBIM4, TMED8, TMEM63A, TMEM64, TMOD3, TMPRSS4, TNK2, TOB1, TOMM40, TOP2A, TPD52L1, TPM3, TRAPPC1, TRAPPC9, TRIM33, TTC17, TTC3, TTL, TUBA1B, TUBA1C, TUBGCP5,
UACA, UBA52, UBC, UBE2D2, UBE2G1, UBE2R2, UBL4A, UBR5, UBTD2, UGCG, UGDH, UNK, URGCP, USP15, USP3, USP32, USP36, USP4, UXS1, VANGL1, VHL, VPS45, VPS4B, VTI1A, WAPL,
XPO6, XYLT1, YARS1, YLPM1, YWHAB, YWHAG, YY1AP1, ZBTB11, ZBTB38, ZCCHC7, ZFYVE21, ZHX3, ZMYM5, ZNF141, ZNF148, ZNF451, ZNF496, ZNF516, ZNF592, ZNF609, ZNF83, ZRANB3, ZSWIM6, ZZEF1

Down-regulated or lower (499):
PPP4R3A, APEX1, ZNFX1, XPO4, SLC6A14, GTF3C4, SLC38A10, SYTL2, ARID1B, SFTPA2, RPL21, QKI, H3-3B, EZR, NEBL, IFIH1, NVL, ERBB4, ACAD9, UBXN4, RPL32, TRIM44, RNF19A, ABAT, NCOA2,
NAA15, TYK2, NFIB, SEMA3C, EPHA4, ZMYND8, PMP22, TUFT1, VMP1, PHB2, BRD3, LMNB2, HEATR6, CPA6, ST8SIA4, DRC8, TUG1, TNPO2, IQCE, SPTLC2, ROBO1, VPS41, NIN, PRP4K, EPB41L5,
PTPRA, PLXNB2, IRS1, GTF2IRD1, SIPA1L2, PTPRS, DSCAM, SET, PDE4DIP, CYRIB, PHF21A, SACK1B, RPS11, ADIPOR2, ADD1, RBBP4, UTRN, TGOLN2, RAB22A, POFUT1, NRP1, MTDH, PDZRN3, RAD9A, SLC38A1,
RAD21, BCL2L1, WDR33, XPO1, SPTBN1, VIRMA, TSC22D1, TMBIM6, PTPRF, ATAD2, PREX1, TASOR2, CTBP2, RERG, RTN4, SPATA17, LARP4B, MIDEAS, HMGB1, GSE1, CHD1, RBM4, PRRC2C, PARP14, EIF1AX,
B2M, USP9X, PABPC1, TUBB, POLR1A, RAB6A, HMCN1, ADGRG6, HECTD4, MAP4K4, DCDC2, INPP4B, EFNA5, PCLO, NFAT5, WWC1, LOC102724023, PIEZO1, HSPA9, RANGAP1, NFATC2, RDX, PLXNA4, PPP6R3, THBS1,
LGALS3BP, RPL8, APBB2, TLK2, CNOT10, TRIM37, PTK2, BAZ1A, ZNF107, RPLP0, NF2, FTH1, AUTS2, ZNF292, YWHAE, ATP8B1, GPATCH8, PPIG, PLK2, ESR1, AOPEP, FOXP1, ARMC9, CTCF, RNF149,
FGF12, TMEM245, TJP1, RANBP17, CABIN1, KTN1, RPS6KA3, FLOT1, ARPC3, CLDN4, CLDN3, SINHCAF, FBXW4, MISP, SSR2, MBOAT1, RPL4, EFTUD2, ARL15, STAU2, BMP7, MACC1, FBXL20, UBN2, LAPTM4A,
POTEF, KIF2C, GATAD2B, ZNF75D, ATP2B1, KCTD3, HSH2D, PIK3C2A, TMTC2, HIBADH, VGLL4, CALCR, EXOC6B, VPS53, ENSA, ZSWIM5, PMEPA1, MICU2, SNRPD2, PDS5A, DENND2C, NECAB1, PDPR, RBM39, DENND4C,
PBX1, MTCH1, TNPO3, PAWR, LCOR, NR2F2, SIPA1L3, PDXK, IFI6, HS6ST3, LIN54, CA12, PRRC2B, SOX4, FASTKD4, HERC6, CHD6, SLC43A2, SND1, AP2M1, ZNRF1, SERINC3, TPST1, JMY, STAU1,
ODF2, MRTFA, DCLK1, MAPK8, VSIG10, PEBP1, EWSR1, CUX1, WASHC5, DPYD, PFDN4, PFKFB3, ZFR, FLNA, PSME1, GNGT1, APPBP2, NCOA3, FA2H, PXDN, SYAP1, NAP1L4, BTBD7, USP6NL, NRDC,
MAP2K1, TMEM120B, TOB2, MYO6, RPRD2, SEZ6L2, SMURF1, CCDC125, PTPRK, PCDH7, SLC25A2, CUL1, SRSF4, ZNF627, CDK5RAP2, ATXN2, CABLES1, OXA1L, SPRED2, MLLT3, TRRAP, AUP1, RAB11FIP1, CAPN1, HELZ2,
ZMIZ1, ABCG1, ADAMTS19, NPNT, MPP7, CCDC83, TGFB2, SMG1, FUS, SYNGAP1, MAP3K20, CTSH, GFRA1, RUBCN, PBX3, HUWE1, CDK6, SRRM1, RNF213, RPL10A, HNRNPR, DHRS4L2, EEF2, ATP9A, GMEB1,
RORA, PRDM2, TOP1, MED13L, MYO1B, CTNND2, IER3, ATXN7, SLC7A2, CACUL1, KIF5B, RPS12, SECISBP2L, TAPBP, RASGEF1B, NUP62, HSDL2, SRGAP1, ZYG11A, TRIP11, B4GALT1, FNBP1, MINK1, CRIM1, NOTCH3,
MMP16, TACC1, SPINT1, ACSL3, BCAS4, LYRM4, S100A13, SMCHD1, HMGN1, DROSHA, MYH9, SLCO3A1, PRKDC, GLG1, BTRC, MAP4K5, PLEKHM3, ROCK1, TRPM7, RPL29, SYNE2, CASZ1, ERC2, TAF7, WASL,
RPS14, METTL2B, SLC12A2, EVL, ZNF217, PPP1R13L, PRKAG2, TMEM178B, ERGIC2, STAT1, GTPBP4, KDM2B, ZDHHC12, ZMYM2, VAV3, PTGES2, RHOA, KDM4A, ERBB3, RTF1, NCAPD2, ZC3HAV1, SPPL3, PIGU, KSR2,
WWOX, ADCY1, TCF7L2, ARFGEF3, CCDC170, SLC4A7, LDLRAD4, GNPDA1, PHTF2, ESRP1, FUT8, DHTKD1, COBLL1, KMT2A, LIN7A, ATXN3, ATP5MC1, SNX27, FAM193B, ST3GAL1, LSG1, DTNB, ACACA, MARK3, ACTN4,
ITGB1, EXT1, SPTSSB, DNAJC1, BCAS3, CDK8, ZER1, ITGB4, IFI27, DDX6, PRAG1, JPT2, MDM2, FOXO1, SKIL, DTNA, SNX8, ICA1, NAV1, WDR89, UBR4, RNF130, IL17RA, TM7SF2, CERS2,
RC3H2, CCSER1, IQGAP1, SEC16A, ARSG, RPS27A, AGO3, NDC1, GALNT10, TAF1, ANK3, LRP1B, MON2, TUFM, IQANK1, RPS18, PTPN3, ZKSCAN1, RPL7A, GATA3, ECHDC2, PKNOX1, CHD4, KYNU, TUT7,
TTC39B, MDM4, VEZF1, ZBTB46, KIAA1958, ABR, TBL1X, TMEM150C, RPSA, NECTIN2, TRIM25, ANKIB1, EEIG1, HDGF, PCNT, SAP30BP, TUBGCP2, NIPAL2, TRERF1, PARD6B, TBL1XR1, TBC1D8, SHANK2, DENND1B, CCND1,
SCUBE2, DNAAF9, COPB1, KAT6B, DHX57, HS3ST3A1, ENO1, WDFY3, MACROD1, CREBBP, SIK3, SKA2, DAAM1, AK1, BIRC6, TRAF3, GNAQ, PACS1, S100A11, TAOK3, PRKG1, PSPC1, CDC73, SENP6

Set: MCF7 2-METHOXYESTRADIOL 100NM 24H
